Gene list: LJP006 LNCAP 3H-XMD-1150-10
Species: Homo sapiens
Database: Enrichr library LINCS L1000 Chem Pert
Set type: genes differentially expressed after treatment with a drug or compound
Resource: https://clue.io/

Up-regulated or higher (60):
CTSZ, NOSIP, SIK1, ANXA1, INSIG1, SQLE, SERPINF1, DDX3Y, KLHDC2, AQP1, FOSB, MGP, COL3A1, AGR2, ITGA6, RGS2, DSTN, FN1, COL1A2, ZFAND5, SRPX, TUBB2A, COL1A1, MCAM, DNAJB1,
DDIT4, SAT1, JUN, EZR, TUBA1A, COL6A3, APOBEC3B, TOB1, FABP7, NOTCH1, LGALS3, AKR1C2, IGFBP3, SLC6A8, SCGB1A1, YWHAB, TPM2, GADD45B, TFRC, CST3, BSG, EPS8, AKR1C1, LTBP1, MICAL2,
ATF3, SERPINA3, YWHAZ, CHGB, CDKN1A, RHOB, PPP1R15A, MAN1A1, KIF2C, MYH11

Down-regulated or lower (39):
- ABL1 (ABL proto-oncogene 1, non-receptor tyrosine kinase)
- ADAMTS5 (ADAM metallopeptidase with thrombospondin type 1 motif 5)
- ADRB2 (adrenoceptor beta 2)
- ANXA3 (annexin A3)
- APEX1 (apurinic/apyrimidinic endodeoxyribonuclease 1)
- ARID5B (AT-rich interaction domain 5B)
- BANK1 (B cell scaffold protein with ankyrin repeats 1)
- BEX1 (brain expressed X-linked 1)
- BIRC3 (baculoviral IAP repeat containing 3)
- CASP10 (caspase 10)
- CCNB1IP1 (cyclin B1 interacting protein 1)
- CDC7 (cell division cycle 7)
- CDKN2C (cyclin dependent kinase inhibitor 2C)
- CHN1 (chimerin 1)
- CLC (Charcot-Leyden crystal galectin)
- CPE (carboxypeptidase E)
- DNAJA3 (DnaJ heat shock protein family (Hsp40) member A3)
- EFS (embryonal Fyn-associated substrate)
- EVI2A (ecotropic viral integration site 2A)
- EXT1 (exostosin glycosyltransferase 1)
- IFI44 (interferon induced protein 44)
- ITGAE (integrin subunit alpha E)
- KLRB1 (killer cell lectin like receptor B1)
- MME (membrane metalloendopeptidase)
- MYH10 (myosin heavy chain 10)
- OXA1L (OXA1L mitochondrial inner membrane insertase)
- PARP2 (poly(ADP-ribose) polymerase 2)
- PFKFB3 (6-phosphofructo-2-kinase/fructose-2,6-biphosphatase 3)
- PRG2 (proteoglycan 2, pro eosinophil major basic protein)
- PRR15L (proline rich 15 like)
- RCHY1 (ring finger and CHY zinc finger domain containing 1)
- S100A8 (S100 calcium binding protein A8)
- SLC7A1 (solute carrier family 7 member 1)
- SNHG32 (small nucleolar RNA host gene 32)
- STEAP1 (STEAP family member 1)
- TCIM (transcriptional and immune response regulator)
- TMEM97 (transmembrane protein 97)
- TNFAIP6 (TNF alpha induced protein 6)
- ZHX2 (zinc fingers and homeoboxes 2)
